# Obox1 Mesenchymal-To-Epithelial Mitigating Hyper-Proliferation GSE97859 1

Organism: Mus musculus
Source: Enrichr library RNAseq Automatic GEO Signatures Mouse
Set type: genes differentially expressed between conditions of a GEO RNA-seq study

Up-regulated or higher (250):
Pdgfrb, Smad6, Synpo, Unc5c, Fam3c, Fam114a1, Slc44a2, Wnt5a, St3gal1, Cited2, Ctsh, Gnb4, Fgfr1, Mfge8, Tnc, Pkp2, Mmd, Galnt18, Pde4a, Col5a1, Nup62cl, Cd59a, Scarf2, Igf2, Ngf,
Ltbp2, Cthrc1, Slc6a17, Nrp1, Foxc2, Speg, Angptl4, Chst2, Adm, Galnt17, Cxcl5, Col8a1, Cck, Gpnmb, Acp7, Tpm1, Glipr1, Srpx2, F2r, AC152063.15, Lrrc32, Col16a1, Styk1, Clca3a1, Vasn,
Il1rl1, Enc1, Rgs16, Bgn, Col4a2, Ankrd1, Nipal1, Hic1, Col4a1, F3, Crim1, Sod3, Adcyap1r1, Rassf6, Dok5, Loxl1, Plk3, Foxg1, Fgd3, Sox4, Mob3a, Mvb12b, Ppp1r15a, Cxcl1, Mrc2,
Bmp1, Olr1, Serpine1, Fblim1, Gpc4, Dact3, Cdc42ep1, Adamts5, Adamts1, P4ha3, Syt13, Apbb1ip, Lpar1, Apol10b, Arhgap10, Fbln2, Mrtfa, Pdpn, Cadm1, Olfml2b, Havcr2, Fads3, Gabrb1, Acta1, Nabp1, Postn,
Gng2, Gpr153, Lhx9, Gpr176, Tnmd, Acta2, Atp1b1, Kcnab1, Csf1, Snai1, Snai2, Ltbp1, Gm8113, Dusp5, Cnn1, Igfbp7, Cxcl12, Col5a2, Tmeff1, Procr, Clip2, Dlk1, Mcam, Adam12, Col7a1,
Col1a1, Mn1, Plau, Msx2, Fstl3, Sox9, Serpinf1, Prl2c3, Gsto2, Clcf1, Irag1, Dysf, Plod3, Atoh8, S1pr3, Lpin3, Ptprn, Cfap69, Ca8, Dbn1, Ptgs1, Ccl2, Il11, Creb3l1, Thy1,
Il4ra, Sdc3, Hmox1, Fhl1, Pdgfra, Hspb7, Igfbp5, Errfi1, Cotl1, Prkar1b, Smad7, Tll1, Ccdc102a, Mmp19, Ctla2a, Nexn, Unc5b, Myl9, Spsb1, Plpp3, C1qtnf3, Lmod1, Siglecg, Gpr149, Shisa4,
Rhob, Filip1l, Serpinb2, Rcn3, Sema7a, Htra1, Slc27a1, Tnfrsf23, Ppbp, Pea15a, Crispld2, Fn1, Rasa4, Fgf7, Tgfb1, Relt, Adra2a, Chac1, Loxl2, Dnaaf9, Pla2g4a, Zfp703, Dennd2a, Tagln, P4ha1,
Stbd1, Mxra8, Zfp968, Cpe, Ier5, Sema3a, Tmcc2, Fhl2, Gsn, Nnat, Spp1, Tfpi2, Itga5, Dkk3, Loxl3, Fgfr2, Glipr2, Cavin2, Whrn, Dusp10, Pxdc1, Grem2, P4ha2, Sorcs2, Irak2,
Zdhhc2, Foxf2, Tsc22d2, Inhba, Aebp1, Soat1, Vcam1, Tgfb1i1, Rbpms2, Ccn2, Pla2g15, Pmepa1, Actn1, Hbegf, Qsox1, Serinc2, Sgk1, Ncs1, Slc6a8, Pak1, Tgfb3, Alcam, Thbs1, Jph2

Down-regulated or lower (250):
Abhd17c, Acss2, Adamts7, Adap1, Add3, Adgrd1, Adh7, AIM1, Aim2, Akap19, Akap7, Akr1c18, Aldh3a1, Als2cl, Ano1, Anxa8, Aoah, Apcdd1, Aqp1, Aqp3, Aqp5, Arap1, Arhgef3, Arl4d, Aspa,
Atp12a, Atp2a3, Aurka, Avil, Axin2, Baiap2, Bmp6, C1ra, C1s1, Cadm3, Capn5, Card10, Ccdc141, Ccna2, Ccnb1, Ccnd1, Cd109, Cd24a, Cd34, Cd9, Cdc25b, Cdh13, Ceacam1, Cenpa, Ces2g,
Chrdl1, Ckap2, Cobl, Col6a1, Crabp2, Crnn, Crym, Cth, Ctnnd2, Cxadr, Cyp2s1, Cyp4f39, Cyp51, Dapk1, Dcn, Def6, Dhcr24, Dhcr7, Dusp14, Eef2k, Eeig1, Efhd1, Efs, Elmod1, Entrep3,
Epb41l4b, Epop, Eps8l2, Eva1c, Evpl, Fam174b, Fam180a, Fam20a, Fam20c, Fam43a, Fam53b, Fbp2, Fetub, Fgf18, Fgf4, Fignl2, Fkbp5, Gltp, Gm14137, Gna14, Gpm6b, Gpr50, Gsdmcl-ps, Gsta4, Gsr,
Hbb-y, Hck, Hmgb3, Hmgcs1, Hmgxb4, Homer2, Hrh1, Hspa12b, Htra3, Idh2, Idi1, Ildr2, Insig1, Itgb4, Itpk1, Kazn, Kif2c, Klk10, Knstrn, Krt13, Krt16, Krt6a, Krt8, L1td1, Lamb3,
Lamc2, Lemd1, Lfng, Lig1, Ly6a, Ly6c1, Mal, Mall, Mboat1, Mcm10, Mest, Mfsd6, Mgst1, Mindy1, Mllt6, Mmp28, Mras, Mrgprf, Msc, Msln, Msmo1, Mvd, Nbeal2, Ncapd2, Nccrp1,
Nefl, Neurl1a, Ngef, Myc, Notum, Nova2, Nppb, Nptx1, Nrg1, Nt5e, Ntn1, Nusap1, Nynrin, Osbp2, P2ry2, Pak4, Papss1, Parp1, Parp12, Patz1, Pbk, Pcsk6, Pcyt1b, Pde2a, Pde9a,
Peli2, Perp, Pi16, Pipox, Pir, Pkp1, Plek2, Plekha6, Plk1, Pnpla3, Podxl, Ppfia4, Prelp, Prrg3, Prss35, Ptger1, Rab11fip5, Rab3d, Rbp1, Reep1, Rflnb, Rtn4r, Samd10, Sap30, Sbsn,
Scd1, Scg5, Scrn1, Tdh, Sema3b, Sema5b, Serpinb8, Serping1, She, Shroom3, Slc1a5, Slc35g1, Slc44a1, Slc5a9, Slc66a3, Sox13, Sprr3, Sqle, Srgn, St3gal6, St6gal1, Stmn2, Susd2, Tbc1d24, Tcf7,
Tek, Tgm1, Tgm3, Tjp2, Tmc6, Tmem229b, Tmem35a, Tnfsf9, Tob1, Tppp3, Trpv4, Tspan14, Tspan15, Tubb3, Ugt1a6a, Ugt8a, Uhrf1, Ush1c, Usp1, Vat1l, Vma21, Wnk4, Wnt7a, Zbtb7c, Zfp423

Study: GSE97859
